# Clorgiline

Organism: Homo sapiens
Source: Enrichr library Proteomics Drug Atlas 2023
Set type: proteins whose abundance changes after treatment with a compound
Resource: https://www.nature.com/articles/s41587-022-01539-0

Up-regulated or higher (147):
- SLC25A28 (solute carrier family 25 member 28)
- CDK2AP1 (cyclin dependent kinase 2 associated protein 1)
- NUP62 (nucleoporin 62)
- ZRSR2 (zinc finger CCCH-type, RNA binding motif and serine/arginine rich 2)
- SNTB1 (syntrophin beta 1)
- HELB (DNA helicase B)
- BNIP2 (BCL2 interacting protein 2)
- N4BP2 (NEDD4 binding protein 2)
- TSR2 (TSR2 ribosome maturation factor)
- XPA (XPA, DNA damage recognition and repair factor)
- KIF18A (kinesin family member 18A)
- ZNF581 (zinc finger protein 581)
- GON7 (GON7 subunit of KEOPS complex)
- LARP6 (La ribonucleoprotein 6, translational regulator)
- SQLE (squalene epoxidase)
- PSRC1 (proline and serine rich coiled-coil 1)
- PTMA (prothymosin alpha)
- LIPE (lipase E, hormone sensitive type)
- GMNN (geminin DNA replication inhibitor)
- INPP4B (inositol polyphosphate-4-phosphatase type II B)
- RPL23 (ribosomal protein L23)
- KLK7 (kallikrein related peptidase 7)
- CAMK2B (calcium/calmodulin dependent protein kinase II beta)
- TTK (TTK protein kinase)
- SOX4 (SRY-box transcription factor 4)
- TNS3 (tensin 3)
- NFAT5 (nuclear factor of activated T cells 5)
- HSF2 (heat shock transcription factor 2)
- DTX2 (deltex E3 ubiquitin ligase 2)
- BMP4 (bone morphogenetic protein 4)
- METAP1D (methionyl aminopeptidase type 1D, mitochondrial)
- UBE2H (ubiquitin conjugating enzyme E2 H)
- CMC1 (C-X9-C motif containing 1)
- CASKIN1 (CASK interacting protein 1)
- DNAL1 (dynein axonemal light chain 1)
- PCLAF (PCNA clamp associated factor)
- PTPN14 (protein tyrosine phosphatase non-receptor type 14)
- CCDC117 (coiled-coil domain containing 117)
- MAP7D1 (MAP7 domain containing 1)
- CDC25B (cell division cycle 25B)
- KIF18B (kinesin family member 18B)
- ZNF385A (zinc finger protein 385A)
- LYPLA1 (lysophospholipase 1)
- SDC1 (syndecan 1)
- PALM3 (paralemmin 3)
- EIF1AY (eukaryotic translation initiation factor 1A Y-linked)
- PROCR (protein C receptor)
- SCD (stearoyl-CoA desaturase)
- SEMA6B (semaphorin 6B)
- PIK3CD (phosphatidylinositol-4,5-bisphosphate 3-kinase catalytic subunit delta)
- AMOTL1 (angiomotin like 1)
- PER1 (period circadian regulator 1)
- PTTG1 (PTTG1 regulator of sister chromatid separation, securin)
- PMS1 (PMS1 homolog 1, mismatch repair system component)
- TMEM41A (transmembrane protein 41A)
- MCM9 (minichromosome maintenance 9 homologous recombination repair factor)
- PHF21A (PHD finger protein 21A)
- HDAC7 (histone deacetylase 7)
- NCOA6 (nuclear receptor coactivator 6)
- SLBP (stem-loop histone mRNA binding protein)
- IRF2 (interferon regulatory factor 2)
- TANK (TRAF family member associated NFKB activator)
- TFAP2E (transcription factor AP-2 epsilon)
- UHMK1 (U2AF homology motif kinase 1)
- LYSMD1 (LysM domain containing 1)
- JAK2 (Janus kinase 2)
- BCORL1 (BCL6 corepressor like 1)
- SP2 (Sp2 transcription factor)
- MALSU1 (mitochondrial assembly of ribosomal large subunit 1)
- TYW2 (tRNA wybutosine-synthesizing protein 2)
- KIF1B (kinesin family member 1B)
- SBNO2 (strawberry notch homolog 2)
- CARD8 (caspase recruitment domain family member 8)
- RAD23A (RAD23 nucleotide excision repair protein A)
- ELFN1 (extracellular leucine rich repeat and fibronectin type III domain containing 1)
- ITPRIP (inositol 1,4,5-trisphosphate receptor interacting protein)
- ABCC3 (ATP binding cassette subfamily C member 3)
- CCNA1 (cyclin A1)
- DIXDC1 (DIX domain containing 1)
- BLOC1S1 (biogenesis of lysosomal organelles complex 1 subunit 1)
- PPP3R1 (protein phosphatase 3 regulatory subunit B, alpha)
- ANKMY2 (ankyrin repeat and MYND domain containing 2)
- SNX21 (sorting nexin family member 21)
- PDZD11 (PDZ domain containing 11)
- PROSER1 (proline and serine rich 1)
- CNOT8 (CCR4-NOT transcription complex subunit 8)
- SYTL3 (synaptotagmin like 3)
- PITX2 (paired like homeodomain 2)
- RABEP2 (rabaptin, RAB GTPase binding effector protein 2)
- LRRC45 (leucine rich repeat containing 45)
- PIK3C2B (phosphatidylinositol-4-phosphate 3-kinase catalytic subunit type 2 beta)
- NAA40 (N-alpha-acetyltransferase 40, NatD catalytic subunit)
- SLC25A39 (solute carrier family 25 member 39)
- MAGEA6 (MAGE family member A6)
- RXRG (retinoid X receptor gamma)
- METTL6 (methyltransferase 6, tRNA N3-cytidine)
- SPOP (speckle type BTB/POZ protein)
- ZC3HAV1 (zinc finger CCCH-type containing, antiviral 1)
- ZNF217 (zinc finger protein 217)
- MYL6 (myosin light chain 6)
- NDRG2 (NDRG family member 2)
- FAT4 (FAT atypical cadherin 4)
- CCDC138 (coiled-coil domain containing 138)
- LYST (lysosomal trafficking regulator)
- PRELID3B (PRELI domain containing 3B)
- CHRNA5 (cholinergic receptor nicotinic alpha 5 subunit)
- ANKRD26 (ankyrin repeat domain 26)
- TIMM23B (translocase of inner mitochondrial membrane 23 homolog B)
- RFLNB (refilin B)
- MARCKS (myristoylated alanine rich protein kinase C substrate)
- DEPDC1 (DEP domain containing 1)
- MKS1 (MKS transition zone complex subunit 1)
- BCL2L1 (BCL2 like 1)
- RBM3 (RNA binding motif protein 3)
- COPS7B (COP9 signalosome subunit 7B)
- HSPH1 (heat shock protein family H (Hsp110) member 1)
- AKIRIN2 (akirin 2)
- VSNL1 (visinin like 1)
- TMEM237 (transmembrane protein 237)
- KCTD17 (potassium channel tetramerization domain containing 17)
- MAP3K20 (mitogen-activated protein kinase kinase kinase 20)
- ALG13 (ALG13 UDP-N-acetylglucosaminyltransferase subunit)
- RASSF3 (Ras association domain family member 3)
- HMOX1 (heme oxygenase 1)
- TRAF5 (TNF receptor associated factor 5)
- RNF220 (ring finger protein 220)
- TLE2 (TLE family member 2, transcriptional corepressor)
- INPP5J (inositol polyphosphate-5-phosphatase J)
- SLC1A3 (solute carrier family 1 member 3)
- TBC1D30 (TBC1 domain family member 30)
- TIMM8B (translocase of inner mitochondrial membrane 8 homolog B)
- PHC1 (polyhomeotic homolog 1)
- DTX3L (deltex E3 ubiquitin ligase 3L)
- MARCKSL1 (MARCKS like 1)
- MBP (myelin basic protein)
- SKP2 (S-phase kinase associated protein 2)
- HGH1 (HGH1 cochaperone)
- TFR2 (transferrin receptor 2)
- TCF7L2 (transcription factor 7 like 2)
- CCDC12 (coiled-coil domain containing 12)
- DUOX1 (dual oxidase 1)
- IVNS1ABP (influenza virus NS1A binding protein)
- ZWINT (ZW10 interacting kinetochore protein)
- BCL9 (BCL9 transcription coactivator)
- TNIP2 (TNFAIP3 interacting protein 2)
- KITLG (KIT ligand)
- ARHGEF39 (Rho guanine nucleotide exchange factor 39)

Down-regulated or lower (146):
- ABCB4 (ATP binding cassette subfamily B member 4)
- ABCD1 (ATP binding cassette subfamily D member 1)
- ACOT7 (acyl-CoA thioesterase 7)
- ACTR1B (actin related protein 1B)
- ALDH1A1 (aldehyde dehydrogenase 1 family member A1)
- ALDH1A3 (aldehyde dehydrogenase 1 family member A3)
- ANKRD54 (ankyrin repeat domain 54)
- ARL6IP6 (ARF like GTPase 6 interacting protein 6)
- ARRDC1 (arrestin domain containing 1)
- AURKAIP1 (aurora kinase A interacting protein 1)
- BCLAF3 (BCLAF1 and THRAP3 family member 3)
- BPGM (bisphosphoglycerate mutase)
- BRCC3 (BRCA1/BRCA2-containing complex subunit 3)
- BRD10 (bromodomain containing 10)
- BSG (basigin (Ok blood group))
- C1QTNF3 (C1q and TNF related 3)
- CAPZA1 (capping actin protein of muscle Z-line subunit alpha 1)
- CBR1 (carbonyl reductase 1)
- CCDC85B (coiled-coil domain containing 85B)
- CEP152 (centrosomal protein 152)
- CES2 (carboxylesterase 2)
- CES3 (carboxylesterase 3)
- CHST12 (carbohydrate sulfotransferase 12)
- CNIH4 (cornichon family member 4)
- COL5A1 (collagen type V alpha 1 chain)
- COL7A1 (collagen type VII alpha 1 chain)
- COX19 (cytochrome c oxidase assembly factor COX19)
- COX6C (cytochrome c oxidase subunit 6C)
- CPA4 (carboxypeptidase A4)
- CRAT (carnitine O-acetyltransferase)
- CREG1 (cellular repressor of E1A stimulated genes 1)
- CTDNEP1 (CTD nuclear envelope phosphatase 1)
- CTHRC1 (collagen triple helix repeat containing 1)
- CYP2S1 (cytochrome P450 family 2 subfamily S member 1)
- CYP4F22 (cytochrome P450 family 4 subfamily F member 22)
- DENND4A (DENN domain containing 4A)
- DKK1 (dickkopf Wnt signaling pathway inhibitor 1)
- DNAH12 (dynein axonemal heavy chain 12)
- DNM1L (dynamin 1L)
- DYSF (dysferlin)
- EMILIN2 (elastin microfibril interfacer 2)
- EPHA2 (EPH receptor A2)
- ERCC8 (ERCC excision repair 8, CSA ubiquitin ligase complex subunit)
- EWSR1 (EWS RNA binding protein 1)
- FBXL15 (F-box and leucine rich repeat protein 15)
- FEN1 (flap structure-specific endonuclease 1)
- FICD (FIC domain protein adenylyltransferase)
- FKBP1A (FKBP prolyl isomerase 1A)
- FKBP4 (FKBP prolyl isomerase 4)
- FUNDC1 (FUN14 domain containing 1)
- G6PD (glucose-6-phosphate dehydrogenase)
- GNAI2 (G protein subunit alpha i2)
- GNAZ (G protein subunit alpha z)
- HAGH (hydroxyacylglutathione hydrolase)
- HDDC3 (HD domain containing 3)
- HLA-B (major histocompatibility complex, class I, B)
- HMGB2 (high mobility group box 2)
- IFITM3 (interferon induced transmembrane protein 3)
- IP6K2 (inositol hexakisphosphate kinase 2)
- ITGA1 (integrin subunit alpha 1)
- JRKL (JRK like)
- JUN (Jun proto-oncogene, AP-1 transcription factor subunit)
- KARS1 (lysyl-tRNA synthetase 1)
- KDELR2 (KDEL endoplasmic reticulum protein retention receptor 2)
- KLC1 (kinesin light chain 1)
- KMT2B (lysine methyltransferase 2B)
- KYAT1 (kynurenine aminotransferase 1)
- LAPTM4A (lysosomal protein transmembrane 4 alpha)
- LIN7A (lin-7 cell polarity scaffold A)
- LMNA (lamin A/C)
- LRRFIP1 (LRR binding FLII interacting protein 1)
- LYAR (Ly1 antibody reactive)
- MAP3K11 (mitogen-activated protein kinase kinase kinase 11)
- MET (MET proto-oncogene, receptor tyrosine kinase)
- MMGT1 (membrane magnesium transporter 1)
- MRAS (muscle RAS oncogene homolog)
- MRPS18C (mitochondrial ribosomal protein S18C)
- MT2A (metallothionein 2A)
- MYH10 (myosin heavy chain 10)
- MYOF (myoferlin)
- NCKAP5L (NCK associated protein 5 like)
- NDRG1 (N-myc downstream regulated 1)
- NDUFB5 (NADH:ubiquinone oxidoreductase subunit B5)
- NLRC3 (NLR family CARD domain containing 3)
- NMRK1 (nicotinamide riboside kinase 1)
- NPDC1 (neural proliferation, differentiation and control 1)
- OGFOD3 (2-oxoglutarate and iron dependent oxygenase domain containing 3)
- OPA3 (outer mitochondrial membrane lipid metabolism regulator OPA3)
- PACC1 (proton activated chloride channel 1)
- PAH (phenylalanine hydroxylase)
- PLEKHG1 (pleckstrin homology and RhoGEF domain containing G1)
- PLEKHH2 (pleckstrin homology, MyTH4 and FERM domain containing H2)
- PLSCR1 (phospholipid scramblase 1)
- PNPLA8 (patatin like domain 8, phospholipase A2)
- POLR1D (RNA polymerase I and III subunit D)
- PPP1R11 (protein phosphatase 1 regulatory inhibitor subunit 11)
- PRDX1 (peroxiredoxin 1)
- PUSL1 (pseudouridine synthase like 1)
- PXMP2 (peroxisomal membrane protein 2)
- PYM1 (PYM1 exon junction complex associated factor)
- RHOC (ras homolog family member C)
- RNF41 (ring finger protein 41)
- RPL11 (ribosomal protein L11)
- RPL3 (ribosomal protein L3)
- RPL30 (ribosomal protein L30)
- RPS17 (ribosomal protein S17)
- SAXO6 (stabilizer of axonemal microtubules 6)
- SEC14L2 (SEC14 like lipid binding 2)
- SERINC5 (serine incorporator 5)
- SLC43A2 (solute carrier family 43 member 2)
- SLC49A4 (solute carrier family 49 member 4)
- SLC6A8 (solute carrier family 6 member 8)
- SLC9A6 (solute carrier family 9 member A6)
- SLF1 (SMC5/6 complex localization factor 1)
- SMO (smoothened, frizzled class receptor)
- SNED1 (sushi, nidogen and EGF like domains 1)
- SNRPA (small nuclear ribonucleoprotein polypeptide A)
- SP4 (Sp4 transcription factor)
- SPTBN4 (spectrin beta, non-erythrocytic 4)
- SSR3 (signal sequence receptor subunit 3)
- SUPT3H (SPT3 homolog, SAGA and STAGA complex component)
- TAF6L (TATA-box binding protein associated factor 6 like)
- TAGLN (transgelin)
- TCTN1 (tectonic family member 1)
- TMCO1 (transmembrane and coiled-coil domains 1)
- TMCO6 (transmembrane and coiled-coil domains 6)
- TMED10 (transmembrane p24 trafficking protein 10)
- TMEM134 (transmembrane protein 134)
- TMEM14C (transmembrane protein 14C)
- TMEM179B (transmembrane protein 179B)
- TMEM192 (transmembrane protein 192)
- TMEM222 (transmembrane protein 222)
- TMEM260 (transmembrane protein 260)
- TNFRSF10D (TNF receptor superfamily member 10d)
- TOR4A (torsin family 4 member A)
- TRAF3 (TNF receptor associated factor 3)
- TRIM29 (tripartite motif containing 29)
- TSC22D4 (TSC22 domain family member 4)
- TSPAN4 (tetraspanin 4)
- TSPYL2 (TSPY like 2)
- TTC9C (tetratricopeptide repeat domain 9C)
- TTLL4 (tubulin tyrosine ligase like 4)
- VTA1 (vesicle trafficking 1)
- WDR19 (WD repeat domain 19)
- WIPI1 (WD repeat domain, phosphoinositide interacting 1)
- YIF1B (Yip1 interacting factor homolog B, membrane trafficking protein)
